# CUL1

Organism: Homo sapiens
Source: Harmonizome dataset CM4AI KOLF21J CRISPRi Gene Perturbation Atlas
Set type: gene perturbation
Association: gene-gene perturbation associations by differential expression of gene A following perturbation of gene B
Measurement: gene expression by RNA-seq

cullin 1.  (NCBI Entrez Gene Database, 8454)

Increased expression (263):
NOD2, ALPK2, CEACAM20, SH2D4B, AMH, KLHL6, CSMD3, TMPRSS3, KCNJ8, TM4SF1, BPI, CCL5, SSTR1, GABRR2, SHC4, SASH1, NR1H4, FLACC1, GP1BA, CNGB1, PLK5, TENT5D, PRB3, SPHK1, KCNU1,
GADL1, SLC22A25, PCDHA3, CASP4, EPPIN, OR2A1, PRDM16, SLC6A3, ZNF503, TMPRSS11A, HBA2, PLIN4, FPR3, ALB, RHOXF2B, PBOV1, C11orf87, SLC28A2, PSCA, TTLL8, MISP, TRPC5OS, LGALS4, ETV7, UNC45B,
LYZL6, AZGP1, AADACL3, AADACL4, CSTL1, SLC30A4, MFAP4, MYOM3, GIMAP7, ABCA4, SPMIP11, VCAN, CES4A, ELFN2, TMOD4, ALDOB, HBG2, CAPN9, CCER2, ZG16, SELE, SELP, IRAG2, FAM240A, CIMIP3,
EZHIP, H2BW2, GSTT4, RNF227, RTL9, TBXT, DEPP1, SRGN, SMLR1, BDKRB2, PDE1B, CATSPERT, SCRT2, CBLN2, DAO, IRF4, CLDN9, IFIT2, OASL, RNF113B, RUNX3, APOBEC1, FOXC2, TSPAN1, GATA6,
PARVG, ROPN1, SBSN, S100P, TMEM179, TBX5, PCDHA7, PRDM8, DUOXA1, FBXO39, TFAP2D, CCDC152, HHLA2, GNA15, RSAD2, CSF2RB, MR1, P2RX7, TBPL2, ZBED6, SULT1C3, OR14A16, POTEF, LST1, TECRL,
PRAM1, TCF21, ERICH3, SLC13A1, CST7, SLC25A34, DEFB135, REG1A, ESPNL, CASQ2, LMX1A, NPY2R, ITGAM, LY6G6D, MOBP, F2RL3, CDH10, C22orf42, LMOD2, ALOXE3, ANKS4B, KLK3, MOS, ITGAX, PSMA8,
HES2, TRAF3IP3, ARSH, SHISA3, ST18, CTAG2, CYP4A22, FAM9C, OR56A5, CCNO, LYZL1, SLC22A7, OR6J1, CHTF8, EYA4, TUT4, PDE11A, ATP13A3, SCN2A, SLC30A6, RTL6, TMEM106C, PDE4D, TLR3, PCDHB15,
SNRPB2, DACT1, CCT3, ADAMTS2, ZNF383, ENOX1, NAP1L4, PYGO1, THEM4, RAMAC, ADAMTSL1, RASSF8, ROBO1, EML5, TRAF5, TMEM200C, CNTN5, C2orf80, PNLIPRP2, PIH1D2, MAMDC4, LRRC26, REC114, LRFN4, TMEM191C,
SEMA5A, C17orf107, ZNF891, NDUFA6, COX5A, TRAPPC13, UCP2, HIF3A, ZNF33A, ADGRV1, SLC23A2, ITGAL, CD22, BMP8A, SLC11A1, XCL1, NR4A2, SGO2, NEURL1B, NAAA, HFM1, RCOR1, SPP1, PAPLN, YAP1,
ZNF142, PINX1, PREX2, HEY2, SYK, CENPL, USP14, CSPP1, SOCS1, NBPF20, ERG28, MTMR12, EYA1, GRAMD1B, NPHP1, DAD1, CGNL1, SRGAP1, MAGEE1, DNAJC6, CCDC107, GTF2A1, TAS2R30, ACTR3, PRKD1,
TIAM1, ACTA2, LYN, ELAPOR2, PACRG, AP4E1, FAM86B2, ACBD4, SWI5, GPR75-ASB3, CYP4V2, SVEP1, ANK3

Decreased expression (118):
KCNIP2, PMP22, ASB16, MTMR11, ACRBP, CARD6, SLC5A9, CSPG4, TMEM150B, CHRFAM7A, CMTM2, CCR3, BAIAP3, BHLHA9, ZNF575, ADAD2, GNAT2, DLL4, HBZ, SLC37A2, WAS, PCDHB12, C1orf87, CXCL16, KCNJ4,
PXDC1, ACSBG2, CRYBA4, MINAR2, CHCT1, MLIP, RBM24, YPEL4, TM4SF19, FYB2, LRRN4CL, BTNL8, SNRPN, MMP21, ACVR1C, BMP4, ZNF670, BAALC, LRP2, HYPK, H2BC10, PRR36, SMIM19, CDK16, HNRNPA0,
CUL1, H1-3, PPP2R2A, RGPD8, ZFP2, EMC3, OSCAR, SLC6A6, ZNF181, PRRT2, NDUFA5, AASS, FOXP1, TGIF1, COL9A2, CFAP73, H2BC14, PIERCE2, BTBD18, INPP1, LHX1, MID2, F10, DISP2, SLC25A27,
SPINK8, SSPN, FASTKD1, VEPH1, KCTD1, RNASE4, MCM4, GLYATL2, KCNK2, NKIRAS2, TRAFD1, GTF3C2, UBA1, BEST1, ZNF426, FBXO21, C1orf54, ETFRF1, IDH2, RNF208, CCDC172, SLC25A21, CIRBP, COG4, MPZL3,
FAH, PDPN, FTH1, NBN, RPS6KA2, MGAT4C, PUS1, STXBP4, TRIM54, KIT, MORF4L1, ATXN7L2, SPMIP8, CCDC175, TULP2, COL1A1, NPAS1, FOXK1
